Organism: Homo sapiens
Source: Harmonizome dataset Tahoe Therapeutics Tahoe 100M Perturbation Atlas
Set type: drug perturbation
Association: gene-drug perturbation associations by differential expression of gene following drug perturbation
Measurement: gene expression by RNA-seq

Increased expression (100):
- NLGN1 (neuroligin 1)
- MAGI2 (membrane associated guanylate kinase, WW and PDZ domain containing 2)
- IMMP2L (inner mitochondrial membrane peptidase subunit 2)
- GPC6 (glypican 6)
- MDGA2 (MAM domain containing glycosylphosphatidylinositol anchor 2)
- ASPH (aspartate beta-hydroxylase)
- IGFBP5 (insulin like growth factor binding protein 5)
- PITPNC1 (phosphatidylinositol transfer protein cytoplasmic 1)
- GBE1 (1,4-alpha-glucan branching enzyme 1)
- CTTNBP2 (cortactin binding protein 2)
- PFKFB4 (6-phosphofructo-2-kinase/fructose-2,6-biphosphatase 4)
- SCD (stearoyl-CoA desaturase)
- PCDH7 (protocadherin 7)
- PLOD2 (procollagen-lysine,2-oxoglutarate 5-dioxygenase 2)
- PTK2 (protein tyrosine kinase 2)
- SETBP1 (SET binding protein 1)
- PPFIA4 (PPFI scaffold protein A4)
- ATXN1 (ataxin 1)
- HSP90AA1 (heat shock protein 90 alpha family class A member 1)
- NDRG1 (N-myc downstream regulated 1)
- TIMP3 (TIMP metallopeptidase inhibitor 3)
- PRELID2 (PRELI domain containing 2)
- HIVEP3 (HIVEP zinc finger 3)
- MAML3 (mastermind like transcriptional coactivator 3)
- NBAS (NBAS subunit of NRZ tethering complex)
- VGF (VGF nerve growth factor inducible)
- MT2A (metallothionein 2A)
- TRIM2 (tripartite motif containing 2)
- TBC1D22A (TBC1 domain family member 22A)
- VIM (vimentin)
- ITPR1 (inositol 1,4,5-trisphosphate receptor type 1)
- KTN1 (kinectin 1)
- ZMIZ1 (zinc finger MIZ-type containing 1)
- HILPDA (hypoxia inducible lipid droplet associated)
- TMEM178B (transmembrane protein 178B)
- NAV1 (neuron navigator 1)
- ESYT2 (extended synaptotagmin 2)
- LEF1 (lymphoid enhancer binding factor 1)
- PTPRM (protein tyrosine phosphatase receptor type M)
- ZNF638 (zinc finger protein 638)
- FRMD4A (FERM domain containing 4A)
- CDK14 (cyclin dependent kinase 14)
- EXOC4 (exocyst complex component 4)
- SMYD3 (SET and MYND domain containing 3)
- LINGO2 (leucine rich repeat and Ig domain containing 2)
- ASAP1 (ArfGAP with SH3 domain, ankyrin repeat and PH domain 1)
- UTRN (utrophin)
- ENO1 (enolase 1)
- FLNB (filamin B)
- NUCKS1 (nuclear casein kinase and cyclin dependent kinase substrate 1)
- ZNF704 (zinc finger protein 704)
- SOX5 (SRY-box transcription factor 5)
- RFX7 (regulatory factor X7)
- FMNL2 (formin like 2)
- CENPF (centromere protein F)
- LAMB1 (laminin subunit beta 1)
- TMTC2 (transmembrane O-mannosyltransferase targeting cadherins 2)
- LRMDA (leucine rich melanocyte differentiation associated)
- CABIN1 (calcineurin binding protein 1)
- PDK3 (pyruvate dehydrogenase kinase 3)
- CTBP2 (C-terminal binding protein 2)
- KIRREL1 (kirre like nephrin family adhesion molecule 1)
- ENO2 (enolase 2)
- PARVB (parvin beta)
- LARGE1 (LARGE xylosyl- and glucuronyltransferase 1)
- UBR5 (ubiquitin protein ligase E3 component n-recognin 5)
- KDM4C (lysine demethylase 4C)
- MACF1 (microtubule actin crosslinking factor 1)
- MARK3 (microtubule affinity regulating kinase 3)
- MRPS6 (mitochondrial ribosomal protein S6)
- OSBPL10 (oxysterol binding protein like 10)
- LDHA (lactate dehydrogenase A)
- AGAP1 (ArfGAP with GTPase domain, ankyrin repeat and PH domain 1)
- SAMD4A (sterile alpha motif domain containing 4A)
- PKM (pyruvate kinase M1/2)
- LMNA (lamin A/C)
- RNF24 (ring finger protein 24)
- KDM2A (lysine demethylase 2A)
- SOX13 (SRY-box transcription factor 13)
- ZBTB20 (zinc finger and BTB domain containing 20)
- HMGA2 (high mobility group AT-hook 2)
- NEGR1 (neuronal growth regulator 1)
- DST (dystonin)
- ABTB2 (ankyrin repeat and BTB domain containing 2)
- BCAS3 (BCAS3 microtubule associated cell migration factor)
- NAALADL2 (N-acetylated alpha-linked acidic dipeptidase like 2)
- EYA1 (EYA transcriptional coactivator and phosphatase 1)
- KDM2B (lysine demethylase 2B)
- FBXL7 (F-box and leucine rich repeat protein 7)
- UAP1 (UDP-N-acetylglucosamine pyrophosphorylase 1)
- RNASE12 (ribonuclease A family member 12 (inactive))
- TIMP2 (TIMP metallopeptidase inhibitor 2)
- SNTB1 (syntrophin beta 1)
- TANC2 (tetratricopeptide repeat, ankyrin repeat and coiled-coil containing 2)
- SMG1 (SMG1 nonsense mediated mRNA decay associated PI3K related kinase)
- SLC2A3 (solute carrier family 2 member 3)
- RBFOX2 (RNA binding fox-1 homolog 2)
- FRYL (FRY like transcription coactivator)
- CUX1 (cut like homeobox 1)
- SND1 (staphylococcal nuclease and tudor domain containing 1)

Decreased expression (100):
FMN1 NAMPT FN1 SERPINE2 HSPA5 PTPN12 CDC73 HIF1A IGFBP3 ERO1A PI15 TNNC1 NPC1 VCL MDM2 IFI16 GAPDH MKLN1 BRAF SMURF1 AKAP12 UBE2H RAD21 NCOA7 RTN4
DCBLD2 HBP1 A2M HMCN1 RNF145 PAN3 ZNF292 INPP5F EPS8 CPEB2 CAPZA2 LOC112694756 NEK7 ARHGAP5 ICAM1 PNPLA8 COL19A1 RHEB AHR MITF PPP2CA WSB1 ZKSCAN1 APP SPRED1
ARL6IP1 RBM33 ANKRD28 RBM39 SPRED2 SYPL1 BHLHE40 RPS6KA3 BIRC2 EGLN1 RHOA ABL2 ACSL3 ZFAND6 CUL3 MRTFA MBNL2 NFE2L2 PUM1 SERINC1 SRPK2 REV3L RAP1B MT1X RHOJ
LUC7L2 EWSR1 DDX5 G3BP1 FOXJ3 KBTBD2 SBF2 AHNAK ODR4 GDF15 ARFGEF2 ST3GAL6 WDR45B RAD23B PJA2 CTNND1 SDC2 CD55 TMEM87A SLC25A36 MAP3K2 UBC MTPN ANXA2 WWTR1

Set: Retinoic acid_C32
Retinoic acid perturbation in C32 cell line (Tahoe Therapeutics)
